Signature: LIF
Species: Mus musculus
Database: PTMsigDB
Category: sites that change under a treatment, curated by PhosphoSitePlus

Proteins with sites that go up (5):
- Stat3 (signal transducer and activator of transcription 3): S727 up; Y705 up; PMID 15852015, 19109898, 15328362, 16547273, 18167341, 17176261 and 1 more
- P42225: Y701 up
- Mapk3 (mitogen-activated protein kinase 3): T203 up; Y205 up; PMID 15328362, 16728397
- Mapk1 (mitogen-activated protein kinase 1): T183 up; Y185 up; PMID 15328362, 16728397
- Gsk3b (glycogen synthase kinase 3 beta): S9 up; PMID 15328362, 19223464
